# RGS13

Organism: Homo sapiens
Source: Harmonizome dataset LINCS L1000 CMAP CRISPR Knockout Consensus Signatures
Set type: gene perturbation
Association: gene-gene associations by differential expression of gene A following perturbation of gene B
Measurement: gene expression by L1000 assay

regulator of G-protein signaling 13. The protein encoded by this gene is a member of the regulator of G protein signaling (RGS) family. RGS family members share similarity with S. cerevisiae SST2 and C. elegans egl-10 proteins, which contain a characteristic conserved RGS domain. RGS proteins accelerate GTPase activity of G protein alpha-subunits, thereby driving G protein into their inactive GDP-bound form, thus negatively regulating G protein signaling. RGS proteins have been implicated in the fine tuning of a variety of cellular events in response to G protein-coupled receptor activation. The biological function of this gene, however, is unknown. Two transcript variants encoding the same isoform exist. [provided by RefSeq, Jul 2008] (NCBI Entrez Gene Database, 6003)

Increased expression (250):
MAP7, FIS1, GNAS, LIMCH1, TBX3, AZGP1, TFF1, EEF1A2, ADIRF, AREG, RGS5, KRT18, SPINK1, IRS2, HSPB8, BTG2, MTUS1, SEMA3C, MAP3K5, FOXF1, MSLN, PLCB4, CACNA2D2, CYP4B1, FILIP1L,
METRN, BMP2, PABPC4, LUM, INSR, GALNT7, SFRP4, ATP9A, CARD10, MGLL, IFI27, MLPH, LYN, ISG15, IGFBP6, CRABP1, MBOAT7, SFTPB, RHOBTB3, GUCY1A1, DNAJA3, ESRP1, MID1IP1, MX1, AGR2,
HLA-DQA1, CYB5R2, GREM1, DACH1, PLEKHA5, ZBTB20, OGN, BMP7, PLAAT3, PLXND1, ELAPOR1, ID1, BTBD3, RET, LSM5, RFTN1, ASS1, APLP2, GOLGA8H, TLE4, MYH11, LGALS3BP, IGF1, AKAP8, PTN,
KIAA0930, ADH1B, TGM2, CYTH1, CYP2B6, SNX7, C4BPA, DOCK9, OLFM4, STAT6, PDZD2, BLNK, DRAM1, MVP, SGK1, PLPP2, GRIA2, SFTPA2, CDS1, C1orf56, LAMP3, HSPA5, ARHGAP44, CPA3, JCHAIN,
MKNK2, IL20RA, SCGB2A1, SCD5, MAF, KRT7, TRIB3, SERPINA3, SLC27A3, COQ8A, CUX1, TFF3, GAREM1, ETS2, PBX3, CTBP2, PLEKHM1, SEMA6A, EXPH5, IFI6, GALNT3, EDNRA, HNMT, ARHGEF40, TENT5A,
MET, TRIM22, RND3, ADGRF5, KRT8, RETREG1, EIF6, VAMP1, SOX11, PPARG, AMIGO2, HSPA1A, EPB41L4B, SCGB1D2, ARNT2, ATP1A2, LGR5, GAL, PAK1, PTGDS, CHGB, PDE4A, SHC1, PDIA3, SLC39A8,
SIK1, EPB41L3, AKAP12, RASSF2, GNA14, SLC27A6, FOLR1, TRAF5, RPS6KA2, PTPRE, PRDX2, SEMA5A, CFB, NEAT1, OPHN1, ISL1, MMP2, MICAL2, TTC39A, CLU, CNTN1, GOLGA8A, GUSB, CES3, RBPMS,
CLIC5, THEMIS2, FHL1, TNFAIP3, LY6E, HECA, WDR45, SLC38A1, NACC2, NEBL, TIMP1, PDAP1, CES1, RRBP1, PRR15L, ZCCHC2, KLF13, DST, NNMT, NEFH, GRK5, NKX2-1, WARS1, PTPRD, GPX1,
ARPC1B, TOB1, HNRNPA1, TNNC1, SCGB1A1, DAB2, DUSP7, IRF9, SLCO3A1, PCSK1, DIXDC1, LGMN, COL14A1, RABEP2, TPM2, GPR37, FKBP11, IFIT1, ADAR, FLRT3, CX3CR1, SFTPD, KIF16B, CEBPB, RNASE1,
NTRK2, KCNS3, MTMR11, GALNT6, TMEM176B, BIK, NR2F1, DPYSL3, TFPI2, CD36, CDC34, CD81, PPFIBP2, SLC30A1, CDIPT, IFI16, CTSZ, ARHGAP29, SP110, FGF13, CUL1, MEOX2, CDV3, GSTK1, DUSP4

Decreased expression (249):
S100A9, HS2ST1, GAPDH, CSTA, S100A8, PI3, S100A7, SAR1B, KYNU, ATP6V1D, COG7, RPS5, LCN2, ARPP19, KRT15, KRT16, CA12, IGFBP5, STEAP1, CD59, SPRR1B, FXYD2, GJA1, SSBP2, PLBD1,
TIMM22, CALML3, AKR1B10, AK4, BCL2A1, KRT5, RPA3, MAL, LY6D, ENO2, VCAM1, AQP3, CYP1B1, PDHX, HTRA1, GMDS, SPRR1A, COMMD3, EAPP, SERPINB3, SPINK5, GCA, FGFR3, BCAT1, ARG1,
SPRR2B, FGFBP1, KRT10, CASP10, SDHAF3, IGFBP1, DMD, CNN3, PEX2, CYP1A1, KRT1, GPR65, TXNDC9, ACSL4, DLEU1, PCOLCE2, SKP1, KRT6A, PSMD10, EFEMP1, RRS1, TUBB2A, MAGEA3, SERPINB2, CRYL1,
GCLM, TMEM14B, KMO, S100A2, CETN2, PHACTR1, CRIPT, GLDC, PLGRKT, FAM162A, CXCL5, ASH2L, DEFA4, UBE2E3, SLPI, KRT14, CCNB1IP1, C1GALT1, APIP, TM4SF1, SELENOF, TSPAN7, CSRP3, SERPINE2, COMMD9,
HIKESHI, TGM1, ITGB3BP, COPS4, XCL1, RPL39L, DCK, TSPAN6, GSTA4, SGPP1, CCL20, FOXC1, GAD1, DARS1, ACADM, MAD2L1, SLURP1, MMP8, POLB, CCL5, CRNN, FCN1, SYNGR3, CP, GLS,
PSMD8, IDH2, HOMER1, MSMO1, ORC4, LYZ, UCHL1, FCGBP, PRB4, TRIM29, CHMP6, LRP4, TMEM45A, RIT1, GBA3, LAGE3, BAMBI, PTTG1, CITED2, VBP1, SKAP2, COPS8, TMEM14A, NHS, DENND2B,
IFT52, ITGAE, SOAT1, CEACAM8, B3GNT2, IVL, SNX10, F2R, PGK1, COCH, CDKN3, P4HA1, RHCG, DLGAP5, VRK1, FGFR1, LORICRIN, AKR1C3, DRC9, POLR2G, GPR88, LPAR6, RCAN1, TMEM168, LTF,
ADI1, PSPH, GNAO1, MRPL49, KRT6B, HLTF, NREP, S100A12, FOXG1, CMC2, RNGTT, RRAGA, DEFB1, BBOX1, SEC23A, ALG6, PDZK1IP1, S100B, ENO1, GNG7, COL5A1, EIF4A3, PIGH, PITX3, AP1S2,
PGLYRP1, SNRNP27, CRCT1, PHLDA1, SKIC8, MPP1, SH3GLB1, COMMD10, CSTF3, TMEM126B, CTSG, ITM2A, COL2A1, CEACAM1, HSD11B2, DCTN3, PRB1, SLC38A6, PTGER3, STRN3, PRDX4, PIR, ALOX5AP, BCL10, NSL1,
BMI1, IL1RAP, APOBEC3G, JPT2, TCEAL1, CGRRF1, LOXL1, PFN2, SPART, IFNG, GSTM3, EXTL2, MMP12, PRKD1, NDUFAB1, FBXO3, SH2D1A, PSMB3, POLE2, CYP20A1, SIVA1, LSM1, LCP2, MRS2

Link: https://ncbi.nlm.nih.gov/gene/6003
